# TRIM8

Organism: Homo sapiens
Source: CM4AI KOLF21J CRISPRi Gene Perturbation Atlas, Harmonizome

Up-regulated genes (220):
ABI1, ABI3, ACVR1, ADAD2, ADGRF5, ADO, ADORA3, ADRB3, AGBL3, ALKBH4, ALPG, ANKFY1, ANKRD33, ANXA11, ANXA13, API5, APOBEC1, ARFIP2, ASB10, ASB17, ASB2, ASCL5, ASIC4, BHLHA9, BSCL2,
BTN1A1, C10orf90, CARD18, CCDC190, CCDC78, CD79A, CDADC1, CDCP2, CDH15, CEL, CFB, CFHR3, CHIT1, CHMP1A, CKAP5, CLDN2, CLEC1A, CLEC4F, CNOT6, CNR2, CNTN3, COL17A1, COL19A1, COL20A1, COPG1,
CPLX4, CRACDL, CTAGE9, CYP2D6, DAGLA, DBX2, DERPC, DRGX, DSPP, DTL, EDN2, EFCAB3, EFNA3, EIF2AK3, EMX2, ENPP3, ERFL, ETV2, FABP4, FAM131C, FAM177B, FAM234B, FBXW12, FMN2, FMNL2,
FSCN2, GABRD, GAL3ST2, GAS2L2, GATA5, GLYATL1B, GOLGA8K, GPR12, GPR26, GPR62, GPR85, GRAMD1B, GRM1, GSTT2, HLA-DPA1, HORMAD2, HRH1, ICAM2, IGFL2, IL34, INAFM1, ING1, IRX4, ITK, KCNK15,
KCNK9, KCNT1, KLRF1, KRCC1, LAMB3, LANCL3, LCN15, LHX9, LIMS2, LMNTD1, LMX1B, LOC114841035, LPCAT2, LSM1, LTB4R, MAGEA2, MAP3K19, MARVELD1, MAS1, MBTD1, MC5R, MCHR1, MEI4, MEPE, METTL3,
MND1, MR1, MROH2A, MSI2, MT1A, MTTP, MYBL1, MYH7B, N4BP1, NANOS3, NAT1, NLRP10, NOTCH2NLB, NPNT, NTSR2, NUTM2A, NYX, OPALIN, OR10H1, OR4D6, OR52P1, OR56B2, ORM2, OTUD6A, PANO1,
PCDHA2, PCDHB1, PILRA, PITX1, PIWIL3, PLVAP, PNPT1, POU2F3, PRDM7, PSMA8, PTGER2, PTPN7, QRICH2, QSOX2, RALGAPA1, RBM12B, RBM5, RGS20, RLN1, RS1, RTL5, SERPINA11, SERPINB8, SFTPB, SGSH,
SIGLEC5, SLA, SLC12A3, SLC17A6, SLC22A13, SLC22A14, SLC26A1, SLC39A2, SLC5A1, SLC6A18, SLC6A19, SLC7A9, SMIM15, SOAT2, SPAM1, SPMAP2L, SRPX2, STK31, STOML1, STRC, TAS2R5, TCHH, TDRD6, TDRKH, TEX19,
THAP5, TLR9, TMC5, TMPRSS9, TP53BP1, TPD52L1, TPPP, TRABD2A, TRIM7, TRIML1, TRPC5OS, TRPM8, TSGA13, WNT10B, ZAR1, ZBED6, ZKSCAN4, ZNF521, ZNF599, ZNF831
